Organism: Mus musculus
Source: Enrichr library TF Perturbations Followed by Expression
Set type: genes differentially expressed after knockdown, knockout, mutation or overexpression of the named gene
Resource: http://www.ncbi.nlm.nih.gov/geo/

Up-regulated or higher (275):
Ldha, Cd81, Dynll1, Psmb6, Rps4x, Fez1, Dner, Rpl37a, Dbi, Pgam1, Cd24a, Srsf5, Rtn3, Rpl10a, Tcp1, Stmn1, Ywhae, Rpl35a, Acot7, Eif4a1, Rps27a, Rpl35, Map1lc3a, Ppp1cc, Nedd8,
Sybu, Rplp1, Cfl1, Aplp1, Eef1g, Ndufv3, Tpi1, Psma4, Calm2, Ndrg4, Mpc1, Selenow, Gng3, Snhg6, Ndufa13, Tspan13, Ywhab, Ctnnb1, Naca, Enc1, Tuba1a, Bex2, Stmn3, Cox5b, Atp5pb,
Cct5, Atp5f1a, Anapc5, Vcp, Cox7a2, Tmsb4x, Ckb, Pgrmc1, Rps24, Nrep, Gabarap, Rplp2, Eif3f, Atp5pf, Crmp1, Atp5mc3, Pfn2, Cst3, Tubb2a, Aldoa, Sqle, Ndufa1, Slc25a4, Rps28, Kxd1,
Rpl24, Rps3, Rpl28, Tubb3, Rps15a, Uqcrh, Rpl4, Cox4i1, Eif4a2, Sdhb, Uchl1, Ppib, Cox5a, Psmb4, Ppia, Rps5, Higd2a, Tma7, Ndufa8, Ndufa3, Bsg, Atp6v0e2, Gap43, Vdac2, Elob,
Tspyl4, Tsc22d1, Morf4l2, Gpm6a, Pgk1, Rps8, Psap, Eef1a2, Nckap1, Cox6c, Serinc1, Gnb2, Fxyd6, Atp5f1d, Ywhaq, Snap47, Rps15, Dynll2, Nme1, Ndfip1, Rpsa, Rpl7, Rpl9, Rbbp7, Eid1,
Aco2, Rpl6, Tspan3, Vdac3, Ero1a, Rpl13, Mfge8, Tbcb, Snca, Actb, Rpl36al, Rpl36a, Morf4l1, Matr3, Cox6a1, Ptges3, Mdh2, Rpl8, Dpysl2, Ap2m1, Pcbp1, Rpl41, Tmsb10, Rpl19, Vdac1, Tuba1b,
Atp6v0d1, Rpl22, Olfm1, Rab3a, Rps10, Fnbp1l, Aldoc, Basp1, Rps21, MT2A, Rps29, Hsp90aa1, Laptm4a, Uqcrb, Oaz1, Rpl18a, Rps20, Fabp7, Rpl10, Nbea, Cpe, Ubc, Atp6ap1, Rpl13a, Acat2,
Rpl7a, Rpl12, Stmn2, Marcksl1, Atp5pd, Sparcl1, Ywhah, Nnat, Atp1b1, Myl6, Snx17, Hsp90ab1, Atp6ap2, Cox6b1, Nptn, Rps11, Rps26, Rps2, Ppp2r1a, Hnrnpab, Rpl38, Rpl32, Amph, Atp6v1a, Snx3,
Mt3, Psmb7, Stmn4, Rpl23, Rpl11, Dstn, Rps17, Coxfa4, Actg1, Prnp, Eef1a1, Rpl26, Eef2, Ybx1, Pigq, Rplp0, Hspd1, Tkt, Nme2, Hsbp1, Rack1, Serpine2, Ly6h, Chchd2, Bnip3,
Nr2f1, Snrpe, Rps25, Pabpc1, Eif5a, Tecr, Pebp1, Rpl14, Dnaja1, Sh3bgrl3, Atp6v0c, Rps7, Rpl21, Fth1, Rpl23a, Rpl18, Rpl3, Ndufa12, Atp5mf, Pkm, Ndufb5, Cct6a, Hmgb1, Vti1b, Dpysl3,
H3f3b, Bex1, Polr2k, Wasf1, Rheb, Rps23, Snap25, Psma2, Hspa8, Eef1b2, Mif, Pomp, Rtn1, Zbtb18, Apoe, Uqcrc1, Rps14, Bex3, Olig1, Ptma, Rpl15, Akr1a1, Tubb2b, Ppp1ca

Down-regulated or lower (236):
Rnaseh2c, Idh3b, Hspb9, Slc9d1, Ntan1, Olfml1, Ap1b1, Slc6a8, Rdm1, Adat3, Zc3h18, Col6a1, Mrpl24, Nbeal2, Wdr38, Hdac4, Nmur2, Myl12a, Defa5, Atf4, Klk1, Inpp5a, Cops8, Cdsn, Ndufa2,
Fabp5, Glmp, Commd4, Sft2d3, Hey2, Robo4, Itgb1bp1, Ifi30, E2f2, Rangrf, Rnase1, Ier5, Ulbp1, Ctrb1, Tpsg1, Vps51, Capn2, Tekt4, Fkbp8, Otud1, Mex3c, Tmem175, Thap11, Rps6, Kif2c,
Fah, Tmem14c, Dcp2, Sftpb, Asb6, Iffo1, Sema4a, Myoz1, Pxdn, Blvrb, Flcn, Copg1, Spg21, Rab11fip5, Nr1h2, Mgat4b, Csk, Npdc1, Coro2b, Sh2d3c, Bnip3l, Snrpd1, Armcx2, Allc, Eno1,
Etv5, Brinp1, Grhl1, Tlcd1, Pheta1, Popdc3, Sh3bp1, Sf3b4, Smim7, Hes1, Tmem147, Zbed6, Olfml2a, Cdh1, Rpl7l1, Emc4, Ift70b, Mrpl37, Abi3, Serping1, Garin2, Ebp, Ndufb3, Dusp6, Tent5c,
Bzw2, Atcay, Ticam1, Bhmt, Ypel5, Rgs4, Pvalb, Cmas, Rasa3, Aurkaip1, Ntsr1, Rai2, Bloc1s1, Aars2, Dnajc7, Ahcy, Dhx35, Wrap53, Mex3b, Sec23b, Dad1, Srpk1, Wdhd1, Pdia4, Cela1,
Mael, St6galnac2, Hdac7, Lrrc19, Sdc1, Xkr5, Map7d1, Txk, Oca2, Coq2, Cela3b, Fmo1, Cse1l, Tuft1, Ctif, Hdac1, Slc30a7, Pex13, Tnp1, Vps26a, Git1, Nfe2l1, Ccnd3, Pitpna, Zc3h12a,
Maea, Nsmce4a, Sirt2, Sumo2, Tmem184b, Gchfr, Aldh3a2, Tpst2, Slc25a15, Rev1, Aars1, Jpt2, Tinf2, Serpinf1, Polg2, Mtmr12, Sp2, Prelid3a, Ercc5, Sh3pxd2b, Prss35, Ms4a1, Ncapd2, Tnfaip1, Mars1,
Rgcc, Cyp2e1, Hey1, Entpd2, Efl1, Mgst1, Nucb1, Sec13, Lrrc74b, Lamp1, Bbs5, Fam149a, Vcpkmt, Sav1, Tspyl5, Gga2, Mapkapk3, Snrpd2, Hps4, Emg1, Cenpi, Galt, Wdr36, Smarcal1, Nifk,
Leng8, Ctbp1, Eml3, Nop2, Gpc1, Ddx42, Tnfrsf18, Pls3, Clu, Gamt, Ube2a, Slc44a2, Sgtb, Bgn, Vamp8, Chn2, Ubqln3, Matn2, Krt1, Ears2, Fkbp10, Tbc1d10c, Lim2, Oaf, Slc4a2,
Pon1, Spanxn4, Lrif1, Fau, Bach2, Gpr61, Ptp4a1, Cnot8, Mfap5, Kera, Pex11a

Set: MECP2 KD MOUSE GSE47150 CREEDSID GENE 361
Study: GSE47150
